Silenced gene: FKBP1A
Species: Homo sapiens
Database: CM4AI KOLF21J CRISPRi Gene Perturbation Atlas, Harmonizome

Up-regulated genes (313):
AADACL3, ABCA8, ABCB10, ACBD6, ACER1, ACSL5, ADGRF5, ADRA1A, ADTRP, AFG2B, AGAP2, AJM1, ALKAL1, ALPK1, AMDHD1, AP2S1, APLP1, ARFGAP3, ARHGAP1, ARHGAP33, ARSI, ASAH2, BCL2L15, BCO1, BGN,
C10orf105, C3AR1, CA2, CACNG2, CAGE1, CALR3, CARD16, CARD18, CARD9, CARNS1, CATSPERZ, CCDC190, CCDC198, CCDC27, CCDC78, CD300A, CD40, CD5, CDCP2, CENPVL1, CERS2, CFAP410, CFAP47, CHTOP, CIP2A,
CITED1, CLDN11, CLDN20, CLEC4G, CLRN2, CMPK2, COX8C, CREB3L3, CRHR1, CRPPA, CSF2RA, CTXN2, CWH43, CYCS, CYP2F1, CYP3A43, CYP8B1, CYSLTR1, DCDC2B, DCUN1D5, DDX47, DEFB109B, DEFB124, DHX33, DIS3L,
DMP1, DMRT1, DNAI7, DNASE2B, DOT1L, DUSP8, DYNC2I2, EAF1, EBLN1, EIF3CL, ELOVL5, EN1, EOMES, EREG, ERICH6B, ERP27, ERVFRD-1, ETNPPL, ETV7, EZHIP, F2, F2RL3, FAM234A, FBXL8, FER1L6,
FOSB, FOXA2, FOXR1, FTL, FYB1, GABRR2, GAD1, GALNT9, GATA5, GBA3, GLUD2, GLYAT, GLYCTK, GML, GMNC, GOLGA6L7, GOLGA8N, GPD1, GPR12, GPR37L1, GPR61, GPR84, GPRC6A, GRIN1, GSTT2,
GTF2H5, GTF3C6, GUCY1A1, H1-8, H2AC11, HAPLN2, HBZ, HOXB2, HSD17B3, HSP90AB1, HSPB7, HTR1B, HTR3C, HYLS1, IDI2, IFT20, IGFL3, IL33, IL5, INSRR, IP6K3, ISL2, ITGAL, ITGB3, JOSD1,
KCNA7, KCNC2, KCND3, KCNQ3, KCNS2, KIAA1755, KIAA2012, KLK2, KLLN, KNDC1, KPNA5, LGALS1, LGALS7B, LHB, LIX1L, LMNTD1, LRRC26, LRRC37A3, LTB, LY96, LZTS3, MAGEA12, MAML3, MANSC1, MCCD1,
MDGA1, MED8, MEX3B, MINDY4B, MIXL1, MMP13, MOGAT1, MROH5, MRPL4, MRPS33, MSLN, MT1X, MTCH2, MYF6, MYO1D, NAT14, NIBAN3, NIM1K, NINJ1, NIPAL4, NLRP10, NMUR1, NPPA, NR2F6, NYAP2,
OR10A4, OR14A2, OR1L8, OR52D1, OTP, OXLD1, OXT, PADI1, PARVG, PCDHGA7, PDF, PF4V1, PGBDF, PHOX2A, PKN1, PLA2G2C, PLEK2, POLQ, POMC, POU3F2, PPDPFL, PPP6R1, PTGER2, PTPRB, PYGM,
PYHIN1, RAB6D, RFTN2, RFX4, RIPK4, RLN1, RLN3, RNF114, RNF14, RNF183, RNF212B, RNF5, RRAD, RTN4, S100A2, SCARA5, SCART1, SCGN, SCNN1D, SELENOW, SERPINB4, SF3B1, SGCA, SGK3, SHOX2,
SLC12A4, SLC28A2, SLC5A7, SLTM, SLURP2, SMCO3, SNPH, SNTN, SORCS3, SPAG6, SPATA31G1, SPATA46, SPDYE6, SPOCK2, SRL, ST3GAL3, SVBP, TAF9B, TBPL2, TBXT, TCEA3, TCN1, TCTN1, TDRD9, TEX101,
TEX13C, THBS4, THRAP3, TIMM17B, TLE2, TMEM132C, TMEM233, TMEM258, TMIE, TNFAIP2, TNS4, TPH1, TPPP3, TRA2B, TRIM58, TRIM7, TSGA10IP, TSNAXIP1, TSPAN8, TUBA3D, TUBB2A, TXNL4A, UBA7, UBE2C, UBE2NL,
UFSP1, USP53, VPS36, WDFY4, WSCD1, XCR1, ZNF467, ZNF556, ZNF660, ZNF688, ZNF98, ZP2, ZSWIM7
